Organism: Homo sapiens
Source: Enrichr library Drug Perturbations from GEO 2014
Set type: genes differentially expressed after treatment with a drug or compound
Resource: http://www.ncbi.nlm.nih.gov/geo/

Up-regulated or higher (238):
PA2553, OPDO, PA0038, TUFA, NUOD, PLCB, PURC, MEXH, PHZG2, PA4573, PA0178, PHHB, PA2950, PA3723, OPRF, CCPR, PA5061, PA2146, LDH, NRDB, PHHC, BKDA1, PA4078, RPOB, PA3952,
RPSE, PA3784, RPOC, PA2190, PSLD, PA4570, LPTF, PA3326, PA0587, PA1571, PA2805, ALGR, RPSK, PA5546, HSLU, FLIC, PA4880, PA0048, SUCB, PA0962, ILVE, PA4677, PA2031, PA3923, ACEF,
PAE_TRNA_PHE_F_AT, PA0459, PA1746, NUOE, GABT, RPMD, LPDV, PA3614, DNAK, PA0049, PA3041, FLID, PHZB1, PA0588, PA2114, OSME, PRNP, PA3123, PA2504, AER2, MRPL36, AMBC, LASA, ARCA, RPLQ,
MLTD, PA5285, PA1874, RHLA, LONP1, PA2069, ARCC, PA1471, CSPD, PA2433, RMLC, PA0713, SUCC, PA0505, PA1244, ALGP, PA5313, HSPD1, PCHE, PA4611, APOBEC3G, GLTA, PA5359, FNTA, PA1728,
SPUC, NUOI, PA3712, PA0141, NUOF, PA4377, PPA, PA3688, PA0745, PA4648, PA2939, RPST, NUOK, PA1324, OSMC, PA1323, PA3416, BKDB, RMLA, RHLB, PA5461, BDHA, HPD, SODB, MMSA,
COAB, NR2E3, GABD, PA0329, PA3031, ISCA, KATA, PA0039, FAHA, PA2565, ATOB, RPOS, PCHA, PA1789, PA3529, APRA, MEXG, ACNB, PA3691, PA4134, PA3613, AHPC, HSPE1, PA2331, PAE_TRNA_LEU_S_AT,
PA2566, PHAF, PA1464, PA1414, PA0446, LASB, PA5271, PA1123, PA2937, PA1245, RHLC, PA0200, PA2111, RPLR, GLYA2, OPRI, PA2116, PA4874, PCHB, PA1550, PA5475, NFS1, PA4139, FLP, NUOH,
PA2030, GLYA1, PA2381, PA0122, PA1199, ACSS2, FTSZ, PA1830, PHZC2, IBPA, PA3615, PHZE2, ARCB, PPIA, RPLV, LPDG, BKDA2, PA5178, GCDH, PA3922, PA0744, NUOG, RPOD, ADHA, PA4523,
RPLM, PA4129, CBPD, GCVP2, ASPA, TBX22, PA1459, PA2112, PA1041, FCRL3, PAE_5SRRNA_S_AT, LECA, SUCD, PA3572, RPSN, PA3309, MSCL, PA1048, PA2067, DHCA, CHIC, RPLE, PA0633, PRPB, ENO,
PA3533, PA3040, PA3417, GLNK, PPRC1, TPO, PA4608, PA0449, PA3415, PA4578, PA1198, PA0586, RPOA

Down-regulated or lower (368):
ACKA, ACP3, ADK, AHCY, ALGU, AMGR, AMIE, AMRZ, ARMR, AROC, AROK, ATP5F1E, ATPB, ATPF, ATPH, BFRA, BFRB, BRAB, BRAC, CAPB, CBRB, CCON2, CCOO2, CCOP2, CILK1,
COAE, COML, CRC, CUER, CYSB, CYSS, DAPA, DKSA, DNAA, DSBA, ETFB, EXSE, FABA, FDA, FDX1, FKLB, FLEN, FLGM, FLIA, FOLB, FOLD, FURIN, GACA, GALU, GATC,
GIDA, GLRX, GNPTAB, GUK1, HCNA, HCNB, HFQ, HIMA, HISB, HISE, HISI, HIVEP2-DT, HTPX, HUPB, IFNA17, INFC, LIUR, LPPL, LPXC, LPXO2, MCAT, MEXC, MEXR, MGTA, MIGA,
MIND, MOAB1, MOAC, MPL, MUCA, MUCR, MVAT, NADA, NADD, NDK, NFXB, NP20, NUOA, NUOB, NUSA, NUSG, OBG, OMLA, OPRD1, OPRG, OPRH, OPRL1, ORN, OXYR, PA0124,
PA0128, PA0179, PA0312, PA0359, PA0380, PA0394, PA0404, PA0405, PA0422, PA0456, PA0467, PA0534, PA0537, PA0545, PA0563, PA0655, PA0661, PA0775, PA0789, PA0805, PA0838, PA0918, PA0950, PA0952, PA0960,
PA1053, PA1095, PA1096, PA1117, PA1157, PA1159, PA1305, PA1342, PA1343, PA1415, PA1439, PA1463, PA1494, PA1545, PA1564, PA1579, PA1592, PA1621, PA1644, PA1656, PA1673, PA1677, PA1684, PA1769, PA1821,
PA1825, PA1832, PA1847, PA1853, PA1964, PA1969, PA1995, PA2019, PA2045, PA2423, PA2436, PA2453, PA2460, PA2464, PA2501, PA2554, PA2555, PA2592, PA2604, PA2621, PA2667, PA2692, PA2712, PA2736, PA2747,
PA2770, PA2797, PA2817, PA2820, PA2840, PA2897, PA2900, PA2901, PA2971, PA3022, PA3093, PA3109, PA3139, PA3178, PA3201, PA3208, PA3262, PA3263, PA3277, PA3278, PA3341, PA3345, PA3349, PA3352, PA3370,
PA3371, PA3386, PA3413, PA3469, PA3472, PA3526, PA3647, PA3664, PA3665, PA3685, PA3720, PA3731, PA3732, PA3740, PA3756, PA3818, PA3822, PA3881, PA3940, PA3962, PA3978, PA3990, PA4004, PA4005, PA4058,
PA4059, PA4060, PA4061, PA4114, PA4133, PA4142, PA4286, PA4420, PA4421, PA4429, PA4441, PA4460, PA4463, PA4492, PA4495, PA4548, PA4574, PA4577, PA4596, PA4610, PA4635, PA4671, PA4672, PA4697, PA4698,
PA4746, PA4753, PA4793, PA4823, PA4824, PA4826, PA4916, PA4917, PA4933, PA4940, PA4960, PA4963, PA4972, PA5122, PA5130, PA5167, PA5182, PA5191, PA5208, PA5212, PA5226, PA5232, PA5289, PA5306, PA5312,
PA5335, PA5347, PA5357, PA5414, PA5438, PA5472, PA5474, PA5481, PA5482, PA5491, PA5492, PA5494, PA5515, PA5523, PA5533, PAE_23SRRNA_S_AT, PAE_TRNA_ASN_S_AT, PAE_TRNA_GLN_S_AT, PAE_TRNA_TRP_F_AT, PCKA, PHHA, PHOP, PHZM, PILG, PILH,
PPID, PQSA, PRFB, PROA, PROB, PSLA, PSRA, PTSN, PURB, PURE, PURU1, PYRD, PYRE, PYRG, RBKS, RHLG, RHLR, RIBF, RIT2, RLUD, RMLB, RPLA, RPLB, RPLC, RPLD,
RPLF, RPLI, RPLJ, RPLK, RPLL, RPLN, RPLS, RPLT, RPLW, RPMA, RPMB, RPMG, RPMI, RPOH, RPSA, RPSB, RPSF, RPSH, RPSJ, RPSR, RUBA1, SDHB, SDHC, SECE, SIGX,
SSB, THIE, TIG, TRIM25, TRMD, TRPC, TRPD, TRPG, TRXB1, TYRS, UBIG, WBPB, WNK3, WZZ, XCPP, YGDP, YME1L1, ZIPA

Gene set: azithromycin pseudomonas aeruginosa gpl84 gds3562 chdir
Study: GDS3562
